Organism: Mus musculus (genes given as human orthologs)
Source: ChEA3 benchmark signatures
Content: genes that go down after a single transcription factor is knocked out, knocked down or overexpressed (GEO study)

Genes (313):
GABARAP, G6PC1, ALDH2, TUBA1B, TMEM176A, SLC25A20, CD164, ISOC1, HMGCS2, PSEN2, CHUK, LDHA, LRG1, UBE2L3, DNAJA1, POMP, DAP, PSMA3, SERPINF1, ACOX1, ABCB4, FGB, TUBA1C, GAPDH, LAMP1,
TIMM23, ESD, TRAM1, EPHX1, UPP2, CYB5B, AIFM1, GORASP2, NIT2, HIF1A, ATP5F1A, ITM2B, ARG1, H1-0, GCLC, LDLR, AOX1, DCT, FAH, PDIA4, FASN, DMGDH, RNF5, JTB, C4A,
PLIN2, LGALS9, ARF1, ALAS2, SEC61A1, GCLM, BHMT2, HSP90B1, CPN1, GSTZ1, ORM2, EGFR, S100A10, CLU, C9, SLC25A19, CALM1, HSD3B2, ORM1, IDI1, KRT8, PSMC2, CHPT1, LONP2, SERPIND1,
TFPI2, CYP8B1, SNX3, TKT, RNASEK, ITIH1, ADIPOR2, SCP2, IGF1, GLO1, PPP2R5C, SERPING1, CPT2, SREBF1, ATF5, CEBPA, LAPTM4A, EIF3C, HSD3B7, DHRS1, PSMC6, HPN, FDPS, PERP, MARCHF6,
SAA2, MID1IP1, SERPINA10, HSP90AB1, PSMA4, UBC, FADS1, SLC6A13, APOB, NDRG2, CFHR2, F12, KDELR1, CRYZ, HSPA5, GPD1, FKBP4, PDIA3, C3, XBP1, FGGY, PCYT2, ERRFI1, PLBD1, PEMT,
PPIB, FKBP8, SERP1, C4BPA, GJB2, LTBR, SLC25A15, APCS, MANF, DDC, PCBP1, GRINA, RAB5A, HDLBP, SEC61G, CD302, FBP1, CFHR1, GHR, PHYH, SLC35B1, TLCD4, ELOVL5, FABP2, SERPINA12,
HAGH, RAB18, F2, GCGR, HGD, GCDH, TLE5, PDHB, SRPRA, ARPC2, IFITM3, MBL2, ELOVL6, AKR1A1, AHCYL1, MORF4L2, HSD17B4, PTER, SSR3, H2BC4, DSTN, CFI, HOPX, GJB1, CP,
CHCHD3, ATP5MK, HAMP, APOF, NDFIP1, ALDH7A1, ORMDL3, TYMP, HSD17B2, AZGP1, UGDH, PDHA1, ALDH9A1, CYP7B1, TMEM205, HIBADH, EPHX2, RMND5A, LIPC, ZFAND6, REEP6, TTR, ELOB, APOC2, CSAD,
EBP, GPAM, PHLDA1, MGST1, SLC26A1, SLC31A1, F9, ASGR1, MASP1, C8G, HSD17B12, PGM2, PPIA, SIGMAR1, ITIH4, PCYOX1, PGK1, MCFD2, UQCR11, CEACAM1, DBI, SLC25A25, QDPR, PRDX3, MYL12B,
IDH1, FPGS, SERPINC1, LACTB2, SEC14L2, XPR1, RPL22L1, AQP8, GCK, SLC22A1, LAMP2, SUCLG2, ADK, B2M, ABCD3, PRDX5, MSRB1, HPX, PZP, EI24, PPA1, PRDX6, RDH11, ABCG2, PPARA,
PKLR, SLC10A1, NHERF1, PTTG1IP, CIDEB, RGN, ME1, SERINC3, AMBP, SDHC, ACTB, SEC61B, CYB5R3, PRDX1, AMY1A, PTMS, BHMT, RAB9A, CFH, SLC25A1, AADAC, COMT, APOA4, PGRMC1, CTNNB1,
PLTP, SUMO3, TFR2, TARS1, FABP1, LRRC59, PSMD6, ALDH1A1, ELOVL2, PCBD1, HMGCS1, ACSL5, RAN, LIFR, SKP1, SELENOF, PLG, CAT, VTN, OTC, GRHPR, TMED7, IGFALS, RNF11, PJA1,
IFI27, CELA1, CYC1, GNG5, LY6E, SC5D, ACLY, GNAS, FGG, THRSP, SLC35D1, ID2, TSC22D1

Experiment: POU1F1 MUT MOUSE GSE3129 CREEDSID GENE 1728 DOWN
